Organism: Homo sapiens
Source: Enrichr library LINCS L1000 CRISPR KO Consensus Sigs
Set type: genes differentially expressed after knockdown, knockout, mutation or overexpression of the named gene
Resource: https://maayanlab.cloud/sigcom-lincs/#/Download

Up-regulated or higher (243):
ABCA12, ACKR3, ADAMTS5, ADM, AFF1, AGO2, AGR2, AKR1B10, ALCAM, ALDH7A1, ANXA3, AP1M2, APOBEC3B, AQP3, ARG2, ARMCX2, ARMCX3, ARNT2, ASNS, ATIC, BAG3, BAMBI, BANK1, BMP2, CA2,
CAB39, CALML5, CAPN3, CASP7, CAV1, CCNB1, CCR7, CD40, CDC20, CDH1, CDKN1A, CDKN1C, CEBPB, CHAC1, CLDN7, CLIC3, COG7, COL11A1, COL14A1, CORO1C, CPE, CRABP1, CRIP1, CST1, CTSV,
CXCL12, CXCL13, CXCL14, CYB5R1, CYBA, CYP26B1, DACT1, DDX10, DDX3X, DEPTOR, DIO1, DLX5, DNAJA1, DNAJA3, DNAJB1, DNAJB6, DNAJB9, DUSP3, DUSP5, EDNRB, EEF1A2, EFHD1, EIF2S3, ELL2, ELMO1,
ENAH, EPCAM, ESRP1, EXT1, FA2H, FGF13, FKBP11, FMOD, FNBP1, FRZB, FXR1, FXYD3, FZD5, GADD45A, GAL, GALNT3, GBP1, GCH1, GDF15, GJA1, GLRX, GPC3, GPM6B, GPRC5A, GPRC5B,
GRAMD2B, GRB7, HEPH, HMOX1, HSPA1A, HSPA2, HSPA5, HSPA6, HSPB8, HSPH1, ID3, IFI27, IGFBP4, IKZF1, IL32, IL6, IRF1, ITGA6, ITGB4, ITM2C, JARID2, JUNB, JUP, KLF11, KLF4,
KRT7, KRT8, KRT81, LBH, LEF1, LIPG, LMCD1, LRP4, LXN, MAFB, MAN2A1, MAP4K4, MAP7, MBP, MCAM, MELK, MEST, MICB, MKNK2, MMP10, MMP3, MNAT1, MSX1, MYH9, MYO1D,
NMI, NOTCH1, NPY1R, NRCAM, NTRK2, NUDT4, NXN, OLFML2A, OLFML2B, ORC1, PAX5, PDE2A, PDLIM1, PGF, PLAU, PLEKHM1, PLIN2, PLK1, PLVAP, PLXNC1, PPBP, PPIF, PPP1R15A, PRR13, PTGER4,
PYCARD, QPRT, RAB4A, RASGRP2, RCAN1, RCAN2, RHOB, RHOD, RIPK2, RNPS1, RRAGC, S100P, SCGB1D2, SCGB2A1, SCGB2A2, SCUBE2, SDF2L1, SELE, SELL, SERINC5, SERPINA1, SERPINI1, SH3GL2, SH3YL1, SHC1,
SLC25A46, SLC2A1, SLC35F2, SLC38A1, SLC7A5, SMAP1, SNAI2, SP140L, SPINT2, SPOCK1, SST, STC2, SULT1C2, TAC1, TBX2, TBX3, TENT5C, TES, TFPI2, TFRC, TGFBI, THBD, TIMM9, TJP2, TLE1,
TPBG, TPD52L1, TPD52L2, TPST2, TRAPPC2, TRIB1, TRIB3, TTN, UPP1, VAMP1, VAMP8, VCL, VEGFA, ZBTB35, ZC3HAV1, ZFP36L2, ZHX2, ZNF165

Down-regulated or lower (246):
ABCC3 ABCD3 ACADM ACTA2 ADORA2B AKR1B1 AKR7A2 AKT3 ALDH3A1 ALDH3A2 ALDH3B1 ALOX5 ALOX5AP ANO1 ANPEP APMAP APOC1 APOC2 AQP9 BPIFA1 C1QB C3AR1 C7 CAMK1 CCL20
CCL4 CCNA2 CD151 CD163 CD164 CD52 CD9 CDC25B CDH2 CDK2AP1 CDKN2C CDO1 CEACAM5 CETN2 CETN3 CFI CHGB CHI3L1 CHIT1 CHL1 CLDN10 CLEC7A CNR1 COL1A2 COLEC12
COMT CP CRLF1 CRNN CYFIP1 DAPK1 DDHD2 DDR2 DDX3Y DEFB1 DEGS1 DHRS3 DIRAS3 DPYD DPYSL3 DUT DZIP1 EFHC2 EIF1AY EIF2AK1 EIF4A3 ELF3 ELK3 ELOVL2 ENC1
EPS8 EREG ERLIN1 F8 FAR2 FBP1 FCGR2C FGG FGL1 FKBP10 FLOT1 FMO2 G6PD GAP43 GAS1 GNG10 GPM6A GSAP GSTA4 HAMP HLTF HMGB1 HMGB2 HMGB3 HOPX
HP HSD11B1 IFI44 IFI44L IFT52 IFT57 IFT81 IGFBP1 IGFBP2 IMPA1 IPO9 IRX5 KDM5D KIF1B KIF5B KLHDC8A KLHL23 KRCC1 KRT13 LCN2 LMO4 LOXL1 LPL LRP12 LTA4H
LTBP1 LZTS3 MAB21L1 MAGED1 MAOA MAOB MCF2L MDK ME3 MEIS1 MEIS2 MGP MLF1 MMP7 MOXD1 MS4A4A MS4A6A MSLN MSR1 MST1 MTMR11 MUC4 MYH11 NCAM1 NCK1
NDP NETO2 NINJ1 NINL NIPSNAP2 NNAT NOTCH2 NR2F1 NREP NUDCD3 NUDT11 NUSAP1 OAS1 PALMD PCGF2 PCLAF PCNA PCNX4 PCP4 PDGFC PDZD2 PER2 PGC PHYH PINLYP
PIPOX PLBD1 POGLUT2 POLE2 POLR2L PPP2R3C PPP2R5E PRDX3 PRDX4 PRKAR2B PSPH PSRC1 PTN PTPRA PTX3 RACGAP1 RAMP1 RARRES1 RARRES2 RBP1 RECQL RETSAT RGS1 RGS17 RPIA
RPS4Y1 RTN3 SAMSN1 SAP30 SCD5 SCGB1A1 SEC23A SELENOF SELENOP SERPINB3 SLC16A4 SLC1A3 SLC35G2 SOCS5 SPARC SPRR3 STEAP3 STOM SUN1 SYBU SYNM TBL2 TBXAS1 TIA1 TLK2
TMC5 TMEM123 TMEM176A TMEM230 TMEM231 TMEM255A TMEM45A TMSB15A TNFSF13 TREM2 TSPAN4 TSPAN6 TUBA1A TYMS UAP1 UCHL1 USP9Y VAMP5 VSIG4 WWTR1 ZBTB18

Gene list: COX5A
